Gene set: CPC006 HA1E 6H-t5345967-160.0
Species: Homo sapiens
Database: Enrichr library LINCS L1000 Chem Pert
Set type: genes differentially expressed after treatment with a drug or compound
Resource: https://clue.io/

Up-regulated or higher (24):
ERLIN1 ADH5 SYNGR3 FN1 DICER1 HSPH1 HSP90B1 MELK IGHM RMC1 PTK2B BDKRB2 NUBP2 PLSCR2 CAPRIN1 IMPG1 ALDOB ARHGAP19 ARHGAP22 C5 CEP76 NREP PTGES SLC29A1

Down-regulated or lower (17):
- ABCE1 (ATP binding cassette subfamily E member 1)
- ALDOA (aldolase, fructose-bisphosphate A)
- ANAPC5 (anaphase promoting complex subunit 5)
- APLNR (apelin receptor)
- ATF4 (activating transcription factor 4)
- CLEC1B (C-type lectin domain family 1 member B)
- DEFB1 (defensin beta 1)
- EYA2 (EYA transcriptional coactivator and phosphatase 2)
- GNPAT (glyceronephosphate O-acyltransferase)
- KCNK5 (potassium two pore domain channel subfamily K member 5)
- KEAP1 (kelch like ECH associated protein 1)
- ZNF783 (zinc finger protein 783)
- ZNF79 (zinc finger protein 79)
- ZNHIT2 (zinc finger HIT-type containing 2)
- ZNHIT6 (zinc finger HIT-type containing 6)
- ZSCAN12 (zinc finger and SCAN domain containing 12)
- ZSCAN16 (zinc finger and SCAN domain containing 16)
